CA-48-SW47_0.01uM
Homo sapiens, Harmonizome dataset NIBR DRUG-seq U2OS MoA Box Gene Expression Profiles

Dose=0.01uM, Histamine H3 Receptor Inverse Agonists;Histamine H3 Receptor Antagonists targeting HRH3 (Novartis, 5450)

Link: https://pubchem.ncbi.nlm.nih.gov/compound/5450
Set type: drug perturbation
Association: gene-drug perturbation associations by differential expression of gene following drug perturbation
Measurement: gene expression by RNA-seq

Increased expression (41):
PPDPF, SNRPD2, MYL6, RPL32, SPCS1, CKLF, EIF5AL1, PYCR1, SNRPB, SF3B6, KRT17, RPS28, MYL2, RPS5, IMPDH2, TNNT1, PPP1R9B, PLEC, RPS15, TIMM8B, NDUFA13, CKLF-CMTM1, ATOX1, HRH3, PEX14,
PHPT1, AP2S1, EIF3H, TUFM, COX6B1, ASPSCR1, PKMYT1, URM1, APEH, MMP14, SEC61A1, COX8A, SRMS, SSNA1, VGF, TRAM2

Decreased expression (408):
ACTR2, STMN1, YWHAQ, APTX, TINF2, SAAL1, RRAGA, VAMP7, PPA1, TMEM14A, GTF2A2, RPS23, NLRP2B, KIAA2013, ARL6IP1, SPNS1, VBP1, SMIM7, SFXN1, ST20-MTHFS, CCND2, CFL2, DNAJC10, FOXF2, EEF1E1,
RPS15A, SRSF9, LBR, NPC2, MAGEB2, RPS13, CMSS1, RPS8, COX6C, SRSF7, TUBA1B, SUMO2, RPL9, LAMTOR5, CHORDC1, NPM1, PTPN21, CCNG2, ATG5, TOMM5, JPT1, ECHDC1, VMA21, RPS6, VASH1,
CUL4B, PPP1R11, PCLAF, RAD51C, PTBP3, CDK1, MRPL32, ATP5F1B, SUPT7L, RPS4X, USP32, FUNDC2, LANCL2, MTHFD2, TLN2, RPS27A, ACOT4, CEP70, TOMM7, TUSC3, RAD17, LDHA, MAGED1, TIMM9, MRPS35,
ZHX1, UHMK1, ARL8B, FSTL1, WDR41, ATP6V1D, MAP3K7CL, SLC25A4, RAN, AOPEP, RRAGC, SETD6, PHACTR2, RPS3A, YBEY, GOPC, CHAMP1, SRI, LRRC47, SLC2A3, CASC3, TUBA1A, ANXA3, UBAC2, C8orf58,
BTBD10, DGUOK, NUDT11, TPGS2, TMEM138, UBE2D1, DDX5, HSBP1, LPIN1, PPIA, TMEM164, GTF3C6, STOML2, EIF1, DNAJC13, BANF1, LRPPRC, RTCB, PIGH, APOBEC3B, CCNG1, TIPRL, NDUFAB1, EFCAB14, ALG14,
PDGFA, SMUG1, EID1, TTC5, INSIG2, CNOT11, FAM47E-STBD1, SUGT1, CYCS, LIN7B, TPMT, MAK16, SENP5, CCT6A, CLPTM1L, ZDHHC7, COX7A2, METTL5, TCF15, RPL12, ARPC5, IFFO2, BNIP3L, RB1CC1, YY1,
RAD51D, BIRC5, EIF4A2, UFD1, RRM2, SLC43A3, C3orf18, RNASE1, PIK3R3, TXNDC9, KRABD4, MATR3, CEP95, POLR1D, GSPT2, CALM2, ATP1B3, USP1, ICE2, MORF4L2, TAF9, OAT, ZNF335, PPIF, ARL6IP5,
TMED3, PCCB, APBB3, COMMD3, PTTG1, FYCO1, MFAP3L, EIF3L, ATF3, RPL30, OGT, CASTOR2, TPM3, INPP4B, CHCHD2, SIVA1, KTN1, ECI2, KLHL12, EPB41L1, NOL7, MAGEA1, KIF2C, PANK4, GGH,
TPT1, POLR2D, ANXA10, RPS12, RRAD, ATP5MC3, MAP1B, RPL5, CERS2, UQCRQ, MED12, DCUN1D5, SLC38A12, APEX1, PSMA5, CAPZA1, MSH6, SDHD, ORC4, SUGCT, NFIA, CHFR, RPL6, PSMB1, TRIM33,
AFDN, LITAF, FTH1, DCAF8, CRIPT, UBE2B, YBX1, MRPS33, PLCE1, PDSS1, LAMP2, DBI, YRDC, ZDHHC6, PARG, WASHC2A, DDIAS, FUCA2, ZCCHC10, GMNN, PRKAR2A, MTMR10, HNRNPH1, CSRP2, PSMD7,
ASCC1, B2M, BNIP1, NENF, PTAR1, S100PBP, HINT1, EDIL3, ZNF280D, NDUFB3, ZNF138, ZC3H15, RSAD1, FAR1, TFCP2, SLC35A5, CLTC, DMTN, LSM4, NBEAL1, RBM26, DCLRE1B, RNASE7, ZNF286A, MYADM,
NPR2, CMPK1, UHRF1, TICRR, LMAN1, AIMP2, MDH2, TSPAN3, PDK3, GLRX, SPIDR, ETV5, L3MBTL1, STK17A, RBBP7, ZNHIT3, ZNF281, RMP64, GLS2, SLC25A25, HUS1, PRPF38B, UQCRFS1, NAT8, EDA2R,
SEPTIN3, TMX2, RNMT, ASPH, EPS15, SNRPC, PSMG2, RPL23A, C21orf58, UCHL3, ARTN, PTCH1, VPS36, SENP2, SPIRE2, CBL, SAR1B, ZMPSTE24, CBFB, IARS2, CNOT1, PKN2, CCT4, TIMM10B, FBXO11,
PLK4, RTL8B, CIAO2A, SMAGP, BTG3, CTCF, CCT2, LOX, ZC4H2, MAGEH1, TWF1, MLH1, GJD3, TPI1, CPOX, CNDP2, SMC4, XDH, ANKIB1, BLOC1S4, MALT1, RND3, C11orf58, ARID3B, ZBTB5,
CBX3, NT5M, IFT52, LYPLA1, TOP2B, PIF1, P3H2, CLOCK, PPP2R2D, PTCD3, CYSTM1, BRIX1, SEC24D, TMX4, TMSB10, EIF1B, POLR3GL, PEX11B, TADA2B, NSMCE2, SOD1, ACAA2, TIMM21, UBE2E3, SWSAP1,
UBE2D3, ZFPM1, SNX18, TTF2, ATP5PD, ST6GALNAC5, RANBP2, DCTN2, GPBP1, CHMP5, DHX33, COQ7, WASHC5, ATP5PB, CDIPT, ERGIC1, ZNF524, ACD, ICMT, MKRN1, GSTO2, MAGOHB, ZNF512, ETFA, RAB1A,
ATP5PF, CREB3L4, STX6, ZNF347, ID3, PANK3, TRAF3, BUB3
